LJP005 MDAMB231 24H-radicicol-0.37
Homo sapiens, Enrichr library LINCS L1000 Chem Pert

Set type: genes differentially expressed after treatment with a drug or compound
Resource: https://clue.io/

Up-regulated or higher (25):
- KIF14 (kinesin family member 14)
- MSMO1 (methylsterol monooxygenase 1)
- H2AC6 (H2A clustered histone 6)
- OXTR (oxytocin receptor)
- KRT18 (keratin 18)
- DHCR24 (24-dehydrocholesterol reductase)
- TFPI (tissue factor pathway inhibitor)
- HSPH1 (heat shock protein family H (Hsp110) member 1)
- HMGCR (3-hydroxy-3-methylglutaryl-CoA reductase)
- CYP51A1 (cytochrome P450 family 51 subfamily A member 1)
- KIF20A (kinesin family member 20A)
- FDFT1 (farnesyl-diphosphate farnesyltransferase 1)
- EGFL6 (EGF like domain multiple 6)
- HSPB8 (heat shock protein family B (small) member 8)
- AURKA (aurora kinase A)
- HMGCS1 (3-hydroxy-3-methylglutaryl-CoA synthase 1)
- CDH1 (cadherin 1)
- ERBB4 (erb-b2 receptor tyrosine kinase 4)
- HSPD1 (heat shock protein family D (Hsp60) member 1)
- AQP1 (aquaporin 1 (Colton blood group))
- KIF2C (kinesin family member 2C)
- MME (membrane metalloendopeptidase)
- STC2 (stanniocalcin 2)
- CAP2 (cyclase associated actin cytoskeleton regulatory protein 2)
- RPL31 (ribosomal protein L31)

Down-regulated or lower (34):
- PAFAH1B3 (platelet activating factor acetylhydrolase 1b catalytic subunit 3)
- MCM5 (minichromosome maintenance complex component 5)
- LRP4 (LDL receptor related protein 4)
- LIG1 (DNA ligase 1)
- CCNE2 (cyclin E2)
- ETV1 (ETS variant transcription factor 1)
- SRPX (sushi repeat containing protein X-linked)
- MEG3 (maternally expressed 3)
- CD99 (CD99 molecule (Xg blood group))
- SPRY4 (sprouty RTK signaling antagonist 4)
- FABP7 (fatty acid binding protein 7)
- GINS2 (GINS complex subunit 2)
- CENPU (centromere protein U)
- MCM4 (minichromosome maintenance complex component 4)
- CDC45 (cell division cycle 45)
- CAMK2N1 (calcium/calmodulin dependent protein kinase II inhibitor 1)
- PAQR4 (progestin and adipoQ receptor family member 4)
- POLE2 (DNA polymerase epsilon 2, accessory subunit)
- RRM2 (ribonucleotide reductase regulatory subunit M2)
- PNP (purine nucleoside phosphorylase)
- CBR3 (carbonyl reductase 3)
- MTSS1 (MTSS I-BAR domain containing 1)
- PCNA (proliferating cell nuclear antigen)
- THBD (thrombomodulin)
- ZWINT (ZW10 interacting kinetochore protein)
- CLGN (calmegin)
- MCM3 (minichromosome maintenance complex component 3)
- DTL (denticleless E3 ubiquitin protein ligase adapter)
- IER3 (immediate early response 3)
- TUBA4A (tubulin alpha 4a)
- SOBP (sine oculis binding protein homolog)
- MAP4K4 (mitogen-activated protein kinase kinase kinase kinase 4)
- RRM1 (ribonucleotide reductase catalytic subunit M1)
- MCM2 (minichromosome maintenance complex component 2)
